Organism: Homo sapiens
Source: Enrichr library LINCS L1000 Chem Pert Consensus Sigs
Set type: genes differentially expressed after treatment with a drug or compound
Resource: https://maayanlab.cloud/sigcom-lincs/#/Download

Up-regulated or higher (245):
ABHD11, ABLIM1, ACAN, ADAMTS5, ADGRG2, ADIPOQ, ADIRF, AKR1C1, AKR1C2, AKR1C3, ANXA2, APOBEC3G, APOLD1, ARG2, ARHGAP29, ARNT2, ATF3, ATP9A, AZGP1, BDH2, BET1, C1S, CAPZA2, CASP3, CAV1,
CAV2, CCK, CCL20, CD34, CD38, CD52, CD9, CDC42, CHI3L2, CHIC2, CHMP4A, CKS1B, CLDN4, CLDN7, CLGN, CLU, CNN3, COMMD10, CP, CRIP1, CRIP2, CRIPT, CRISPLD2, CSNK1E, CSRP2,
CTSK, CX3CL1, CYB5A, CYP1B1, CYP26B1, DDX47, DEK, DNAJB6, DNAL4, DRG1, DUS4L, DYNLT1, EDNRA, EFNA1, ELK3, ELOVL5, EMX2, EPCAM, ERH, EVI2A, EXOSC8, EXT1, FABP6, FASTKD3, FERMT2,
FGG, FIS1, FNTA, FSTL1, FTH1, FZD10, GIN1, GINS1, GINS4, GJA1, GMFB, GNG11, GNG4, GPRC5A, GPRC5B, GPX1, GSTO1, GTPBP8, GULP1, HILPDA, HLA-DMB, HMGN4, ICA1, ICAM1, ICAM2,
ID1, ID4, IFT27, IFT52, IFT57, INHBB, ISLR, ITGAE, KDELR3, KMO, KRT19, KRT7, LHFPL2, LIMCH1, LIMS1, LPAR1, LPAR6, LUM, LY96, LYPLA1, MAD2L1, MAGEA3, MAGEA6, MAGEH1, MCTS1,
MDK, MET, METTL18, MID1, MIOS, MKKS, MLF1, MMD, MMP10, MMP11, MREG, MRPL49, MRS2, MRTFB, MSMB, MSMO1, MT1M, MUC16, MXRA7, NELFE, NLRP2, NR1H3, NUPR1, NXT1, NXT2,
OGN, ORC4, ORC5, ORM1, P2RY14, PAK1IP1, PDCD6, PDE8B, PDGFRA, PDGFRL, PDK4, PEA15, PEX11A, PEX2, PIP, PITPNC1, PLA2G4A, PLAAT1, PLAAT3, PLAAT4, PLIN2, PLPP3, POLR2G, POT1, PPP1R3C,
PPP2R3C, PRDX3, PRIM1, PRKAR2B, PRKD3, PRPS2, PSMA6, PSPH, PTN, RAB13, RAB33A, RARRES2, RBX1, RIN2, RPA3, RRAS2, RTCB, S100A7, SC5D, SCD, SGCE, SNAPC5, SNRPB, SOD2, SOX17,
SPARCL1, SPC25, SSPN, STEAP1, STK39, SYNDIG1, TAGLN2, TBC1D16, TBC1D9, TCEAL9, TFPI2, TGIF1, THOC5, TM4SF1, TMEM106B, TMEM126B, TMEM135, TMEM14A, TMEM165, TMT1A, TNFAIP6, TOX, TPD52L2, TPSAB1, TPSB2,
TRAF5, TRIOBP, TSC22D1, UGDH, UGP2, UPP1, UST, UTP14A, VEGFA, VTCN1, VWF, ZDHHC4, ZEB1, ZFAND6, ZFPM2, ZNF12, ZNF415, ZNF423, ZNF586, ZSCAN18

Down-regulated or lower (246):
ABAT, ABCA1, ABHD2, ACOT7, ACTN4, ADAM19, AHSP, AIF1, ALAD, AMACR, AMMECR1, AOC1, AOPEP, APOD, APOM, AQP3, ARG1, ASAP1, ATMIN, ATP2A2, ATP5F1D, ATP8A1, AZU1, BAG3, BICD2,
BTG1, C7, CA12, CA2, CALML3, CAPN3, CD4, CD74, CDC20, CDC25B, CDCA4, CDKN2A, CEACAM1, CEACAM5, CELSR2, CH25H, CHFR, CHGB, CHPT1, CITED2, CLC, CLTB, COL4A5, CREB3L1, CRYBG1,
CSRP1, CST3, CTSG, CTSW, CTSZ, CXCL14, DDX3Y, DEFA4, DEGS1, DHFR, DIRAS3, DKK1, DMD, DOCK10, DSC3, DSG3, DST, DUSP7, ECHDC2, ECPAS, EDEM1, EDN3, EGR2, EIF1AY, EIF4G1,
ELANE, ELL2, ELP1, ENDOD1, ENGASE, ENTPD4, ERC1, ERMP1, FABP1, FAM120A, FAXDC2, FBP1, FCN1, FEZ1, FGFBP1, FHOD3, FLNA, FN1, FOS, FOSB, FXYD3, GALNT2, GATA6, GLG1, GNAS,
GOLGA8A, GOLGA8H, GREB1, GSN, GYS1, HBD, HIPK1, HLA-DQA1, HLX, HOXB6, HOXB7, HOXC6, HSPA2, IFI27, IFI6, IFIT1, IL1RN, IL2RG, INPPL1, ISG15, ITGB2, ITPRID2, JAG1, JCHAIN, KAT2B,
KCNAB2, KDM5A, KDM5D, KHSRP, KLF11, KLF13, KRT6A, KRT6B, LAMP3, LAMP5, LEF1, LGALS4, LSM5, LY75, LYZ, MACF1, MAF, MAN2B1, MAN2B2, MAOA, MAST2, MBOAT7, MCOLN1, MICAL1, MUC2,
MX1, MYH11, NADSYN1, NETO2, NFAT5, NFATC3, NID1, NR2F2, NR4A2, NUP210, OAS2, OASL, PABPC4, PAK4, PARM1, PBX3, PCDH9, PCNT, PEBP1, PIGG, PIK3C2B, PIK3CD, PIK3R1, PIP5K1B, PKM,
PLA2G15, PLXNA1, PRG2, PRTN3, PRUNE2, PSMD6, PTGER4, QDPR, QSOX1, RASA4, RBM38, RBP1, RCAN1, RNASE2, RNASE3, RNF128, RPL36, RPS4Y1, RRS1, RTN2, RUNX3, SACS, SAMHD1, SATB2, SELENBP1,
SELL, SEMA4D, SH3YL1, SIK1, SKAP1, SLC20A1, SLC27A2, SLC2A9, SLC35D1, SLC46A3, SLC47A1, SLC4A1, SLC6A14, SLC75A1, SLC7A6, SLC9A6, SMARCA2, SPATA20, SPIN1, SPRR1B, STAR, SUCLG2, TACC1, TCN1, TENT5A,
TFF1, TFF3, TGFB1, TGFBR2, TGFBR3, TLE4, TLK2, TPP1, TTR, UGT2B15, UGT2B17, USP9Y, VAMP1, VDR, WIPF2, WNT5B, XK, XPO7, ZEB2, ZG16, ZZEF1

Gene list: SA-1458487
